Gene set: CPC016 NPC 24H-pd 198306-10.0
Species: Homo sapiens
Database: Enrichr library LINCS L1000 Chem Pert
Set type: genes differentially expressed after treatment with a drug or compound
Resource: https://clue.io/

Up-regulated or higher (101):
ABCC8, ADAM10, ADH5, ADSL, AGK, ALG6, ANKRA2, ANP32A, AOX1, AP2S1, ARID4B, ASMTL, ASPN, ASRGL1, AVEN, BBIP1, C5, CBLL1, CCHCR1, CCL25, CD40, CDC42EP1, CDH3, CDHR1, CEP76,
COL4A6, COL8A2, CORO1A, CPA4, CPED1, CREB1, CRLF2, CROCC, CTF1, CTNNAL1, CTRB2, CYP2J2, CYP2W1, CYP51A1, DCAF10, DMWD, DPF2, DRD2, DTL, ENTREP3, ERG, ERLIN1, FOXRED2, GOSR1, GPD2,
GPX3, GRID2, GRIK1, GYS1, HADHA, HDGFL3, HNF4G, HOMER2, IFNA2, IFT74, IL6ST, IRS4, ITPKA, ITPR1, JPT2, JUN, KCTD12, KLF3-AS1, KRT8P12, LMO4, LRPAP1, MAIP1, MVB12B, NOP14-AS1, NOSIP,
NPM1, NRXN3, NUDT21, OASL, OGT, OTOF, PAX8, PMAIP1, POGLUT2, PRKAG2, PTK2B, RBM15B, RRP8, SIGLEC8, SLC27A3, SMC1A, SMNDC1, SNCA, SPICE1, STXBP2, SYNGR3, TACC2, THAP11, UBE2C, UBQLN2,
XK

Down-regulated or lower (106):
ABCC3, ABCF3, ACKR4, ACOX1, ADARB1, ADGRB1, AJAP1, AKIRIN2-AS1, AKR1A1, AKR7A2, AKT1, AMACR, AMD1, APOE, APPBP2, ARAP3, ARHGAP28, ARHGAP33, ARL1, ATP5MJ, B9D2, BAD, BAHD1, BCL6, BCL7A,
BHLHE40, BTF3, C6orf62, C7, CA12, CALM1, CALR, CALU, CAPN10, CAPNS1, CASP3, CCL17, CD84, CDC16, CDC42BPA, CDK2, CDKN2D, CEP68, CHMP6, CLEC7A, CLN3, CLU, CMA1, COL10A1, COPB2,
COPE, COX5B, CRISP3, CRK, CSGALNACT2, DCUN1D4, DHRS9, DIO2, DNAJC9, EED, EIF5A, ENSA, EPM2AIP1, EPN1, EPX, ERBB2, ESRRA, EVA1B, FAM149B1, FDPS, FH, FLAD1, FLJ11292, FOLH1, FRMD4B,
GABRG2, GGA2, GPX7, GRK3, GUCY1A2, HES1, HFE, HPCA, IKBKE, IPO7, ISG20L2, KIFBP, MIA2, NALF2, NENF, NR2F6, PLEKHH3, PTK2, PUS7L, RADX, RPL39L, RPS6KA1, RUVBL1, SACK1E, SBSPON,
SLC35F6, SPP1, STK39, TEDC2, TGFBR2, TJP1
